Pemigatinib_SW 1088
Homo sapiens, Harmonizome dataset Tahoe Therapeutics Tahoe 100M Perturbation Atlas

Pemigatinib perturbation in SW 1088 cell line (Tahoe Therapeutics)

Set type: drug perturbation
Association: gene-drug perturbation associations by differential expression of gene following drug perturbation
Measurement: gene expression by RNA-seq

Increased expression (100):
IGFBP3, SERPINE1, TGFBI, GAPDH, ZC3HAV1, FN1, COL6A3, PRSS23, PSD3, HSP90B1, PDIA3, RNF145, RSAD2, RAI14, SEC31A, COL5A1, B2M, NRP1, PLOD2, MAML2, TRIO, SSBP2, AGAP1, TMEM165, MAP1B,
ZSWIM6, IFIT2, MACF1, ITGA5, PGK1, ECE1, LOX, TMED10, RAB1A, IGFBP7, ARRDC3, HOOK2, LAMB1, WNT5A, SKP1, CPEB4, BHLHE40, PUM2, SLC4A7, VIM, LIMS1, ERO1A, FNDC3B, MICAL2, APP,
CSNK1A1, SEC24D, STC1, PTK2, PTN, GPBP1, DKK3, PDXDC1, MTPN, BASP1, LOC112694756, PHLDA1, KIRREL1, ITPR1, HLA-C, RDX, FUS, PTPRM, HNRNPU, KDM6A, ESYT2, USO1, TTC3, NCOR2, AHNAK,
GLS2, YWHAZ, FNDC3A, MYO10, SH3KBP1, AGO3, CLINT1, TMEM263, TANK, RBMS3, PRELID2, PPP1CB, DCTN4, DLG1, LDHA, TXNIP, YEATS2, ANXA1, VEGFA, HS2ST1, CNOT1, ACLY, GBE1, PDIA5, ATP13A3

Decreased expression (100):
TIMP3, CDH13, HSPA5, PDE4D, SEPTIN7, ERRFI1, NAV2, MT2A, KCNMA1, UBE2H, IL6, EGFR, MBNL1, CD55, EIF1, TENT5A, ANKRD17, SPRED2, NKTR, RAB7A, NF1, VCL, ASPH, RBM25, TAS2R14,
TMSB10, GOLGA4, ZMYND8, PTPN12, SLC25A37, AKAP9, IMMP2L, UBE2R2, ITCH, ANKRD28, LAMB3, ANKRD11, ACTG1, ABCA1, MXI1, ZFAND3, RPL19, RCOR1, MARCHF6, NUCKS1, FNBP4, FNIP1, EEF2, TMEM41B, ROBO1,
OSBPL9, EGR1, XPO1, PNISR, HIP1, PHF3, IQGAP1, ARL6IP1, RERE, VEGFC, CXCL8, HPCAL1, RALA, RPLP1, NEDD4, RAB31, INHBA, NALF1, TPST1, FBXL7, RBM6, PCNX4, NPC1, SAMD4A, AKAP12,
ARHGAP24, MON2, RPL34, FRMD6, KCTD9, GORASP2, ANTXR2, RPL5, UBR2, PFKFB4, SLC38A2, RPS12, CCDC88A, KDM4C, OLA1, IGF2BP3, SQSTM1, BCLAF1, CNOT4, PDLIM5, FTH1, UBE2B, CHCHD2, ANLN, GARS1
